Organism: Homo sapiens
Source: CM4AI KOLF21J CRISPRi Gene Perturbation Atlas, Harmonizome

Up-regulated genes (257):
HTR1A, IMPG1, OR52K2, SLC12A3, KCNK13, XCL1, CYTH4, TSPAN10, OR52E8, OPN3, CELA2A, CRYBB2, KRTAP5-7, SPINT4, TMEM86B, LOC114841035, C7orf57, MREG, MARK3, SYTL5, METTL15, SH2D1A, BHMT2, CATSPERD, VNN2,
NUTM2D, IL16, MEIS1, OR6B3, DMRTB1, ARMS2, CYP4Z1, SLC38A1, CYBB, ZNF835, C22orf31, FGR, SRXN1, SSH3, COL4A6, ALOXE3, BCL2L15, AOC1, COX7A1, LILRA6, CFTR, SCG5, MEI1, LDLRAD2, LDHC,
OIT3, OR10G4, CLEC1A, SLC5A12, SSTR5, CD6, SLC46A2, SOST, MAP2K3, RERG, OR2T8, COL15A1, GALNT15, CDH18, MAPK11, VSIR, HTR1B, ADAP1, PCDHA8, CD40LG, PXYLP1, SBF2, TF, SLITRK2, TSPAN11,
PLCB4, WNT6, TANC2, TAF4B, LRRD1, LASP1, S100Z, SAG, CFAP43, PCDHGA7, R3HCC1, RASL10A, BTBD3, PERM1, RPL17, ART1, ATG5, COPZ2, LY6G6C, DDX60, TMEM215, NKAIN4, IL2RB, MANSC1, PHLPP2,
ARHGAP15, C17orf107, DICER1, XPOT, GP1BB, OR6J1, GOLGA6B, FAM156A, OSR2, TNNI1, ADRA1B, UBAP2, OR56A3, FCMR, KIAA2012, AGAP2, ADGRG1, ASB4, TMA7B, TMPRSS11F, ASPDH, MLX, FLRT3, MINDY4B, CCDC136,
SGCE, TLR2, LRRIQ4, LRRC28, ZAN, CLEC2D, GMNC, TCEA2, ACVR2B, MROH2A, TXNDC8, HCN3, SPAG6, CIMAP2, IL1B, TIMM10, BAG1, MYMK, SYT8, BDKRB2, LCN15, TGM6, LAMP2, TEX38, RP1,
TMEM223, PLCXD3, IL12RB1, LMOD2, ZNF442, FAM131C, MYOT, STRIT1, CCDC80, RNF39, GLUD2, BAAT, DMRT1, MFSD6L, MPIG6B, ZMYND12, TMEM40, FUOM, GPR150, GOLPH3, ALPG, NTRK2, FOXN4, SCN2B, IL24,
AQP3, DRC5, CCR4, CDC27, CSF1, TEKT1, PTGER1, SLC24A3, CSAG2, CDK5R2, GLMN, PCDHGC4, ARSB, RLIG1, TBX22, UBASH3B, SLC26A9, TESPA1, ARG1, FAM81B, RAB29, TLR6, LRRC74B, CCNA1, CCN3,
CD46, FBXO40, P2RX2, RASEF, C1QTNF9B, IGIP, SLC17A6, FABP7, MBNL2, STX11, ABCB11, PF4V1, TMPRSS12, CCDC102A, MTERF3, NKTR, CCDC121, H2AC14, GABRD, CD209, KIFBP, FOXA2, MAML3, PALLD, ANKFY1,
TRPM8, SHISA6, FOXC1, RNF182, TFPI, POU2F3, LYVE1, PRAF2, SCEL, S100A1, GSTA5, LHX2, ZNF14, PVALEF, MMP23B, ENDOU, PDZRN4, GPR88, FAIM2, ASZ1, SULT2A1, COL6A2, CHRD, LRRC72, COIL,
GNS, SLN, CST11, CIMIP4, KRT19, KRT17, PLB1

Silenced gene: XPO5
